Gene set: CPC013 A375 6H-hy-10181-10.0
Species: Homo sapiens
Database: Enrichr library LINCS L1000 Chem Pert
Set type: genes differentially expressed after treatment with a drug or compound
Resource: https://clue.io/

Up-regulated or higher (71):
AAK1, ADCY2, ADH5, AMOT, ANKRD12, ANP32A, AP1S1, AP3S2, ARID5A, ASRGL1, ATP6V0E1, C2CD5, CBLL1, CCDC25, CCL25, CCNC, CDH3, CDHR1, CGA, CHML, CLN3, COL8A2, COPS8, CPA4, CPED1,
CRB1, CROCC, CYP2W1, DAXX, DCAF10, DNAH9, DNTTIP2, DOCK6, DPT, DSP, DTL, DYNC2LI1, EHD2, EIF4B, ELK4, EP300, EPB41L1, EPS15, ERG28, ERLIN1, FBXL12, GABBR1, GFPT1, GRID2, HUNK,
IGHM, IL17RC, JUN, KATNA1, KDM4C, L1CAM, MAIP1, MPC1, NOP14-AS1, NOS2, NPAS1, NPM1, NPM3, SHB, SNCA, STX1A, STXBP2, TADA3, THAP11, TRIM13, XPNPEP2

Down-regulated or lower (85):
- ACSBG1 (acyl-CoA synthetase bubblegum family member 1)
- ADAMTS7 (ADAM metallopeptidase with thrombospondin type 1 motif 7)
- AKAP13 (A-kinase anchoring protein 13)
- AKT1 (AKT serine/threonine kinase 1)
- ALX3 (ALX homeobox 3)
- AMACR (alpha-methylacyl-CoA racemase)
- ANK2 (ankyrin 2)
- AP1M2 (adaptor related protein complex 1 subunit mu 2)
- APBB2 (amyloid beta precursor protein binding family B member 2)
- AQP1 (aquaporin 1 (Colton blood group))
- ARHGAP25 (Rho GTPase activating protein 25)
- ARMH3 (armadillo like helical domain containing 3)
- ASIC2 (acid sensing ion channel subunit 2)
- ATP2C1 (ATPase secretory pathway Ca2+ transporting 1)
- ATPAF2 (ATP synthase mitochondrial F1 complex assembly factor 2)
- ATRX (ATRX chromatin remodeler)
- B4GALT7 (beta-1,4-galactosyltransferase 7)
- BBIP1 (BBSome interacting protein 1)
- BBS4 (Bardet-Biedl syndrome 4)
- BCLAF1 (BCL2 associated transcription factor 1)
- BCR (BCR activator of RhoGEF and GTPase)
- BHLHE40 (basic helix-loop-helix family member e40)
- BHMT (betaine--homocysteine S-methyltransferase)
- BTD (biotinidase)
- CA4 (carbonic anhydrase 4)
- CALU (calumenin)
- CARMIL1 (capping protein regulator and myosin 1 linker 1)
- CASP6 (caspase 6)
- CBX8 (chromobox 8)
- CCL5 (C-C motif chemokine ligand 5)
- CDC40 (cell division cycle 40)
- CDKN2D (cyclin dependent kinase inhibitor 2D)
- CHMP1B (charged multivesicular body protein 1B)
- CHMP6 (charged multivesicular body protein 6)
- CILP (cartilage intermediate layer protein)
- CTSS (cathepsin S)
- DDX39A (DExD-box helicase 39A)
- DOC2B (double C2 domain beta)
- DOCK5 (dedicator of cytokinesis 5)
- DRAM1 (DNA damage regulated autophagy modulator 1)
- DYRK1B (dual specificity tyrosine phosphorylation regulated kinase 1B)
- EED (embryonic ectoderm development)
- EHMT1 (euchromatic histone lysine methyltransferase 1)
- EIF4E2 (eukaryotic translation initiation factor 4E family member 2)
- EPHA2 (EPH receptor A2)
- EPHA3 (EPH receptor A3)
- FAM149B1 (family with sequence similarity 149 member B1)
- GABRR2 (gamma-aminobutyric acid type A receptor subunit rho2)
- GAPDH (glyceraldehyde-3-phosphate dehydrogenase)
- GLRX3 (glutaredoxin 3)
- GNS (glucosamine (N-acetyl)-6-sulfatase)
- GUF1 (GTP binding elongation factor GUF1)
- H2BC8 (H2B clustered histone 8)
- HCN2 (hyperpolarization activated cyclic nucleotide gated potassium and sodium channel 2)
- HDAC6 (histone deacetylase 6)
- HFE (homeostatic iron regulator)
- HLA-DMA (major histocompatibility complex, class II, DM alpha)
- HSPH1 (heat shock protein family H (Hsp110) member 1)
- HTR5A (5-hydroxytryptamine receptor 5A)
- IGFBP6 (insulin like growth factor binding protein 6)
- IGHM (immunoglobulin heavy constant mu)
- IL4R (interleukin 4 receptor)
- INF2 (inverted formin 2)
- JPT2 (Jupiter microtubule associated homolog 2)
- KLHL21 (kelch like family member 21)
- LAMA3 (laminin subunit alpha 3)
- LARP1 (La ribonucleoprotein 1, translational regulator)
- LDB3 (LIM domain binding 3)
- LINC01565 (long independently transcribed non-coding RNA 1565)
- MELK (maternal embryonic leucine zipper kinase)
- MTERF3 (mitochondrial transcription termination factor 3)
- NOSIP (nitric oxide synthase interacting protein)
- NTRK2 (neurotrophic receptor tyrosine kinase 2)
- PHGDH (phosphoglycerate dehydrogenase)
- PIK3R4 (phosphoinositide-3-kinase regulatory subunit 4)
- PLXNA1 (plexin A1)
- POP4 (POP4 ribonuclease P/MRP subunit)
- PPIL2 (peptidylprolyl isomerase like 2)
- PRPF18 (pre-mRNA processing factor 18)
- PTPN1 (protein tyrosine phosphatase non-receptor type 1)
- PTPRF (protein tyrosine phosphatase receptor type F)
- RAB11FIP2 (RAB11 family interacting protein 2)
- RPL18 (ribosomal protein L18)
- RUVBL1 (RuvB like AAA ATPase 1)
- SH3BP5 (SH3 domain binding protein 5)
